Set: CRCGN017_MCF10A.WT.HP_24H:G02
Species: Homo sapiens
Database: Harmonizome dataset Carcinogenome Chemical Perturbation Carcinogenicity Signatures
Description: tris(1-chloro-2-propanyl) phosphate 33.66 um perturbation at 24 h in MCF10A.WT.HP (Carcinogenome)
Set type: small molecule perturbation
Association: gene-small molecule perturbation associations by differential expression of gene following small molecule perturbation
Measurement: gene expression by L1000 assay

Increased expression (13):
SUV39H1, CASP2, ACAA1, ADO, GPER1, ABHD4, COL11A1, CERK, ST3GAL5, COMP, CCNA1, MAMLD1, CNPY3

Decreased expression (9):
MRPS2, ITFG1, AKR7A2, S100A8, NSDHL, MPC2, ADH5, TRIB3, CDKN1B
